# Omeprazole (sodium)_C32

Organism: Homo sapiens
Source: Harmonizome dataset Tahoe Therapeutics Tahoe 100M Perturbation Atlas
Set type: drug perturbation
Association: gene-drug perturbation associations by differential expression of gene following drug perturbation
Measurement: gene expression by RNA-seq

Omeprazole (sodium) perturbation in C32 cell line (Tahoe Therapeutics)

Increased expression (100):
GBE1 NDRG1 FN1 IMMP2L PRELID2 CHSY1 KMT2C NBAS CCNL1 TMEM178B LEF1 RNF145 POTEF CDC73 NUP58 EGLN1 P4HB FBXO7 HIF1A SPRED1 PPFIBP1 ICAM1 KMT2E ZNF292 EEF2
SERPINA3 PHF21A HIVEP2 PDK3 ZNF638 FOXJ3 SPTBN1 YWHAG MEF2A CDK19 PPME1 HIPK3 SREK1 RNF150 VEGFA HERC3 ANXA5 UBA6 YEATS2 SNX13 FRMD6 PCDH7 ESYT2 NOS1AP IL6ST
STOM TRA2B CPEB2 UAP1 SERGEF MDGA2 MSN CHD1L EEF1A1 KIAA1549L MBNL2 GALNT18 SRRM2 JARID2 ASPH SBF2 RPL3 BPNT2 RNASE12 CTTNBP2 KDM6A PRPF8 KIRREL1 SETD5 FAM117B
FOSL1 FMNL2 FUBP1 HSPA9 A2M MKI67 MYH9 ATP1A4 ITGB3 ETNK1 PDCD10 RBM33 ATP13A3 NAMPT LRAT ZNF654 DHX9 PEA15 TMEM255B MYO1B RIPK4 SCAF4 PTPN12 MAGI2 NOTCH2

Decreased expression (100):
- GAPDH (glyceraldehyde-3-phosphate dehydrogenase)
- VIM (vimentin)
- HSPA5 (heat shock protein family A (Hsp70) member 5)
- SERPINE2 (serpin family E member 2)
- VGF (VGF nerve growth factor inducible)
- S100A6 (S100 calcium binding protein A6)
- HSP90B1 (heat shock protein 90 beta family member 1)
- IFI16 (interferon gamma inducible protein 16)
- GDF15 (growth differentiation factor 15)
- TMSB10 (thymosin beta 10)
- FMN1 (formin 1)
- IER3 (immediate early response 3)
- LOC112694756 (uncharaterized LOC112694756)
- RPLP1 (ribosomal protein lateral stalk subunit P1)
- IFRD1 (interferon related developmental regulator 1)
- ACTG1 (actin gamma 1)
- PABPC1 (poly(A) binding protein cytoplasmic 1)
- GPC6 (glypican 6)
- CALU (calumenin)
- EGR1 (early growth response 1)
- PTMA (prothymosin alpha)
- NUCKS1 (nuclear casein kinase and cyclin dependent kinase substrate 1)
- HLA-B (major histocompatibility complex, class I, B)
- NPR2 (natriuretic peptide receptor 2)
- ARL6IP1 (ARL6 interacting reticulophagy regulator 1)
- LOC102724023 (glutamine amidotransferase class 1 domain containing 3B)
- SLC25A36 (solute carrier family 25 member 36)
- RHEB (Ras homolog, mTORC1 binding)
- WSB1 (WD repeat and SOCS box containing 1)
- TIMP3 (TIMP metallopeptidase inhibitor 3)
- GNAS (GNAS complex locus)
- PTCHD4 (patched domain containing 4)
- AHNAK (AHNAK nucleoprotein)
- CPED1 (cadherin like and PC-esterase domain containing 1)
- TPT1 (tumor protein, translationally-controlled 1)
- LMNA (lamin A/C)
- MARCKS (myristoylated alanine rich protein kinase C substrate)
- FTL (ferritin light chain)
- ERO1A (endoplasmic reticulum oxidoreductase 1 alpha)
- ENO1 (enolase 1)
- RPS8 (ribosomal protein S8)
- TMTC2 (transmembrane O-mannosyltransferase targeting cadherins 2)
- HSP90AA1 (heat shock protein 90 alpha family class A member 1)
- CANX (calnexin)
- PNRC1 (proline rich nuclear receptor coactivator 1)
- RAB7A (RAB7A, member RAS oncogene family)
- FUS (FUS DNA/RNA binding protein)
- S100A9 (S100 calcium binding protein A9)
- RPLP0 (ribosomal protein lateral stalk subunit P0)
- FRMD4A (FERM domain containing 4A)
- PDIA4 (protein disulfide isomerase family A member 4)
- DENND1A (DENN domain containing 1A)
- APP (amyloid beta precursor protein)
- RPL35A (ribosomal protein L35a)
- HILPDA (hypoxia inducible lipid droplet associated)
- ABL2 (ABL proto-oncogene 2, non-receptor tyrosine kinase)
- TLE4 (TLE family member 4, transcriptional corepressor)
- RAD21 (RAD21 cohesin complex component)
- SLC38A1 (solute carrier family 38 member 1)
- RRBP1 (ribosome binding protein 1)
- CUX1 (cut like homeobox 1)
- KDM5B (lysine demethylase 5B)
- RPS3 (ribosomal protein S3)
- VDAC1 (voltage dependent anion channel 1)
- ZMYND8 (zinc finger MYND-type containing 8)
- POLR2A (RNA polymerase II subunit A)
- S100A10 (S100 calcium binding protein A10)
- RPLP2 (ribosomal protein lateral stalk subunit P2)
- CD63 (CD63 molecule)
- RPL12 (ribosomal protein L12)
- EIF1 (eukaryotic translation initiation factor 1)
- NPAS2 (neuronal PAS domain protein 2)
- LRRC23 (leucine rich repeat containing 23)
- BAIAP2L1 (BAR/IMD domain containing adaptor protein 2 like 1)
- IGFBP5 (insulin like growth factor binding protein 5)
- NCOA7 (nuclear receptor coactivator 7)
- CUL1 (cullin 1)
- DDIT4 (DNA damage inducible transcript 4)
- ARPC1B (actin related protein 2/3 complex subunit 1B)
- IFITM3 (interferon induced transmembrane protein 3)
- SCD (stearoyl-CoA desaturase)
- RPS19 (ribosomal protein S19)
- MKLN1 (muskelin 1)
- FOSB (FosB proto-oncogene, AP-1 transcription factor subunit)
- COG5 (component of oligomeric golgi complex 5)
- FRMD5 (FERM domain containing 5)
- CALR (calreticulin)
- AKAP9 (A-kinase anchoring protein 9)
- ADNP (activity dependent neuroprotector homeobox)
- ZBTB20 (zinc finger and BTB domain containing 20)
- NAV3 (neuron navigator 3)
- NFE2L2 (NFE2 like bZIP transcription factor 2)
- EMP1 (epithelial membrane protein 1)
- LAMB1 (laminin subunit beta 1)
- TMEM158 (transmembrane protein 158)
- MTPN (myotrophin)
- DCBLD2 (discoidin, CUB and LCCL domain containing 2)
- JUN (Jun proto-oncogene, AP-1 transcription factor subunit)
- ST13 (ST13 Hsp70 interacting protein)
- RPS24 (ribosomal protein S24)
